Organism: Homo sapiens
Source: Harmonizome dataset NIBR DRUG-seq U2OS MoA Box Gene Expression Profiles
Set type: drug perturbation
Association: gene-drug perturbation associations by differential expression of gene following drug perturbation
Measurement: gene expression by RNA-seq

Increased expression (9):
RPS15A COX7C SIVA1 S100A2 COX5B CMTM3 TIMP1 PTCH2 ROMO1

Decreased expression (41):
- HEBP1 (heme binding protein 1)
- PPM1A (protein phosphatase, Mg2+/Mn2+ dependent 1A)
- RAP1A (RAP1A, member of RAS oncogene family)
- SARS2 (seryl-tRNA synthetase 2, mitochondrial)
- NEFL (neurofilament light chain)
- FAM53C (family with sequence similarity 53 member C)
- YBX3 (Y-box binding protein 3)
- ATXN2L (ataxin 2 like)
- DHRS2 (dehydrogenase/reductase 2)
- G6PC3 (glucose-6-phosphatase catalytic subunit 3)
- MPPE1 (metallophosphoesterase 1)
- TECPR1 (tectonin beta-propeller repeat containing 1)
- IDE (insulin degrading enzyme)
- TMEM50A (transmembrane protein 50A)
- SLC2A3 (solute carrier family 2 member 3)
- QTRT2 (queuine tRNA-ribosyltransferase accessory subunit 2)
- VPS52 (VPS52 subunit of GARP complex)
- EIF4EBP1 (eukaryotic translation initiation factor 4E binding protein 1)
- SFXN5 (sideroflexin 5)
- HSD11B1L (hydroxysteroid 11-beta dehydrogenase 1 like)
- HERC1 (HECT and RLD domain containing E3 ubiquitin protein ligase family member 1)
- MAD2L1 (mitotic arrest deficient 2 like 1)
- OSBPL2 (oxysterol binding protein like 2)
- TWSG1 (twisted gastrulation BMP signaling modulator 1)
- GCAT (glycine C-acetyltransferase)
- SACS (sacsin molecular chaperone)
- METAP1 (methionyl aminopeptidase 1)
- NDN (necdin, MAGE family member)
- MTCH1 (mitochondrial carrier 1)
- EIF3I (eukaryotic translation initiation factor 3 subunit I)
- PBRM1 (polybromo 1)
- EIF3L (eukaryotic translation initiation factor 3 subunit L)
- UBIAD1 (UbiA prenyltransferase domain containing 1)
- MRPL19 (mitochondrial ribosomal protein L19)
- KREMEN2 (kringle containing transmembrane protein 2)
- UAP1 (UDP-N-acetylglucosamine pyrophosphorylase 1)
- APEX2 (apurinic/apyrimidinic endodeoxyribonuclease 2)
- ANKZF1 (ankyrin repeat and zinc finger peptidyl tRNA hydrolase 1)
- DCAF11 (DDB1 and CUL4 associated factor 11)
- FBXO31 (F-box protein 31)
- ATP6AP1 (ATPase H+ transporting accessory protein 1)

Gene set: CB-83-LF14_1uM
Dose=1uM, (2S)-1-[2-(3-propan-2-yloxypropylamino)acetyl]pyrrolidine-2-carbonitrile, DP-IV) Inhibitors;DPP-IV;Dipeptidyl Peptidase IV (CD26 targeting DPP4 (Novartis, 15480182)
Link: https://pubchem.ncbi.nlm.nih.gov/compound/15480182
